MGS1024 Murine C2C12 myotube 24h diff v 0h diff GSE16992
Mus musculus, Enrichr library SysMyo Muscle Gene Sets

Study: GSE16992
Set type: genes differentially expressed in disease samples or models against controls
Resource: http://sys-myo.rhcloud.com/

Down-regulated or lower (117):
1110046J04Rik, Abcc4, Adam9, Adgrg3, Adgrl2, AIM1, Alcam, Angptl2, Ankrd28, Anln, Aqp1, BC023829, Birc5, Ca13, Ccnb1, Ccnd1, Cd109, Cd24a, Cd34, Cda, Cdca8, Cenpi, Cenpp, Cep55, Chst1,
Clmp, Csrp2, Cthrc1, Ctxnd1, Cxcl5, Cyb5a, Dab2, Dlx1, Dock5, Dpysl3, Dynap, Ebf1, Efemp1, Emb, Emilin2, Enpp3, Erbin, F3, Fetub, Fgf7, Fosl1, Foxc1, Fxyd5, G6pdx, Gas1,
Gas2, Gas2l3, Gnb4, Gorab, Gsdme, Gulp1, Hacd4, Hcfc1r1, Id2, Il1rn, Kazald1, Kif11, Knstrn, L3hypdh, Lgr4, Lox, Lpp, Ltbp2, Ly6a, Melk, Hgf, Mgst2, Myf5, Myo5a, Nqo1,
Nr4a2, Oxct1, P4ha3, Parpbp, Pde3b, Pdk4, Pi4k2b, Pla2g7, Plekha5, Prc1, Prcp, Pros1, Ptgs1, Pttg1, Pxylp1, Rab13, Rai14, Ranbp3l, Rbl1, Sash1, Serpinb6b, Sgo1, Slc1a3, Slc38a6, Slc66a3,
Snai2, Sord, Spag5, Steap2, Sulf2, Tacc3, Tafa5, Tiam2, Tlr2, Tpx2, Tshz1, Ttk, Ugdh, Zfp503, Zfpm2, Zim1, Zwilch
